Organism: Homo sapiens
Source: Enrichr library LINCS L1000 Chem Pert
Set type: genes differentially expressed after treatment with a drug or compound
Resource: https://clue.io/

Up-regulated or higher (72):
ADH5, AKR1C3, ASRGL1, ATXN7L1, BATF, BIRC2, C11orf71, C5, CBLL1, CD36, CD3E, CDHR1, CGGBP1, CHRNB1, CLPX, CPS1, CROCC, CSH1, CTSB, CUL9, CYB5A, DBP, DIAPH1, DNMT3L, DNTTIP2,
DSG2, EP400, EPHA3, EPN2, ERAP1, ERLIN1, FASTKD2, FBXL12, FGA, FGL1, GABRB3, GHITM, GPAA1, GPR37L1, GREM2, GSTZ1, HHLA1, HSD17B11, HSPA13, ITPR1, JUN, KAT6A, KCNK7, MYO10, NET1,
NUP62, PCGF2, PLXNA1, PRCP, PTK2B, RAP1GAP, RHOV, RPL18, SGF29, SIKE1, SMYD3, SORBS3, SPINK2, SSBP2, SYK, TP53BP1, VAT1, WDR7, ZNF93, ZNHIT1, ZNRF4, ZRSR2

Down-regulated or lower (77):
- P2RY2 (purinergic receptor P2Y2)
- RBCK1 (RANBP2-type and C3HC4-type zinc finger containing 1)
- PLXNB2 (plexin B2)
- ATXN2L (ataxin 2 like)
- CCHCR1 (coiled-coil alpha-helical rod protein 1)
- TAPBPL (TAP binding protein like)
- NRP1 (neuropilin 1)
- ANKRA2 (ankyrin repeat family A member 2)
- LPCAT4 (lysophosphatidylcholine acyltransferase 4)
- NOS2 (nitric oxide synthase 2)
- ADRB3 (adrenoceptor beta 3)
- TDRD3 (tudor domain containing 3)
- CACNA1I (calcium voltage-gated channel subunit alpha1 I)
- HLA-DRA (major histocompatibility complex, class II, DR alpha)
- NRSN2 (neurensin 2)
- IDH3A (isocitrate dehydrogenase (NAD(+)) 3 catalytic subunit alpha)
- ARHGAP25 (Rho GTPase activating protein 25)
- PRNP (prion protein (Kanno blood group))
- NTRK2 (neurotrophic receptor tyrosine kinase 2)
- COPE (coat protein complex I subunit epsilon)
- CENPC (centromere protein C)
- ENPP1 (ectonucleotide pyrophosphatase/phosphodiesterase 1)
- ATP5MJ (ATP synthase membrane subunit j)
- FYN (FYN proto-oncogene, Src family tyrosine kinase)
- CA4 (carbonic anhydrase 4)
- TF (transferrin)
- DHRS9 (dehydrogenase/reductase 9)
- ALOX5AP (arachidonate 5-lipoxygenase activating protein)
- ATP8B4 (ATPase phospholipid transporting 8B4 (putative))
- ACAA2 (acetyl-CoA acyltransferase 2)
- ANK2 (ankyrin 2)
- FAM53B (family with sequence similarity 53 member B)
- SLCO5A1 (solute carrier organic anion transporter family member 5A1)
- DSC3 (desmocollin 3)
- CNPY2 (canopy FGF signaling regulator 2)
- CREBL2 (cAMP responsive element binding protein like 2)
- ACLY (ATP citrate lyase)
- ITIH4 (inter-alpha-trypsin inhibitor heavy chain 4)
- P2RY14 (purinergic receptor P2Y14)
- DLEC1 (DLEC1 cilia and flagella associated protein)
- PLEKHH3 (pleckstrin homology, MyTH4 and FERM domain containing H3)
- RETREG2 (reticulophagy regulator family member 2)
- APMAP (adipocyte plasma membrane associated protein)
- ADAM17 (ADAM metallopeptidase domain 17)
- HDAC6 (histone deacetylase 6)
- NPAS1 (neuronal PAS domain protein 1)
- ARHGAP26 (Rho GTPase activating protein 26)
- GMDS (GDP-mannose 4,6-dehydratase)
- TMEM230 (transmembrane protein 230)
- CARTPT (CART prepropeptide)
- KAZN (kazrin, periplakin interacting protein)
- GP2 (glycoprotein 2)
- ATP2A3 (ATPase sarcoplasmic/endoplasmic reticulum Ca2+ transporting 3)
- PREPL (prolyl endopeptidase like)
- IFT74 (intraflagellar transport 74)
- TIPARP (TCDD inducible poly(ADP-ribose) polymerase)
- RAB11B (RAB11B, member RAS oncogene family)
- NRTN (neurturin)
- KRTAP9-9 (keratin associated protein 9-9)
- CARMIL1 (capping protein regulator and myosin 1 linker 1)
- CYP2C9 (cytochrome P450 family 2 subfamily C member 9)
- CCDC25 (coiled-coil domain containing 25)
- CDC14B (cell division cycle 14B)
- IFNA14 (interferon alpha 14)
- FXYD3 (FXYD domain containing ion transport regulator 3)
- INPP5B (inositol polyphosphate-5-phosphatase B)
- HSPG2 (heparan sulfate proteoglycan 2)
- EML3 (EMAP like 3)
- YRDC (yrdC N6-threonylcarbamoyltransferase domain containing)
- IL12A (interleukin 12A)
- CASP1 (caspase 1)
- COPZ1 (coat protein complex I subunit zeta 1)
- CTSE (cathepsin E)
- TBC1D1 (TBC1 domain family member 1)
- ARHGDIA (Rho GDP dissociation inhibitor alpha)
- CDX1 (caudal type homeobox 1)
- ITPR2 (inositol 1,4,5-trisphosphate receptor type 2)

Set: CPC015 HEPG2 6H-amlodipine besylate-10.0
